Organism: Mus musculus
Source: Enrichr library HDSigDB Mouse 2021
Set type: gene signatures collected for Huntington's disease research
Resource: https://www.hdinhd.org/

Genes (24):
Bcl9, Eif4g2, Fastkd1, Frs2, Gatad1, Gtf3c2, Klhl36, L2hgdh, Myo1d, Ndp, Nrxn1, Nvl, Pak6, Pcf11, Pygl, Septin10, Sirt4, Steap2, Tefm, Timeless, Tmub1, Tpd52, Zfand2a, Zfand6

Gene set: Up-regulated Soluble Proteins In Striatum Of 5 Wk R6/2 Mice PXD004973
